Organism: Homo sapiens
Source: Harmonizome dataset LINCS L1000 CMAP CRISPR Knockout Consensus Signatures
Set type: gene perturbation
Association: gene-gene associations by differential expression of gene A following perturbation of gene B
Measurement: gene expression by L1000 assay

Increased expression (249):
S100A9, S100A8, LCN2, NVL, POU2AF1, CHI3L1, CHAC1, JCHAIN, S100A7, KRT15, SLPI, CXCL9, ATF3, CA12, KRT6A, SERPINB2, IL7R, MZB1, KRT14, CD52, TNFRSF17, FN1, KRT17, PLBD1, CXCL10,
S100A2, CXCL8, KRT7, KRT5, INAVA, ALDH3A2, TRIM29, ATP6V1D, CD9, CSTA, CXCL13, ADM, SLAMF7, RIPK4, INHBA, PDZK1IP1, KRT16, GREM1, THBS2, HERPUD1, UBE2L6, KRT6B, FCER1A, LY96, KLK10,
CD27, LGALS2, DEGS1, AKT3, GSAP, PI3, IKBKE, CLEC2B, S100A12, MMP9, IPO13, TACSTD2, COG7, CD48, P3H2, HDAC9, EVI2A, CALML3, LPAR6, KLK5, FCGR2B, KRT13, CD38, TNFSF10, LCK,
CD19, SNAI2, ZNF91, SOCS2, GZMK, SERPINB5, PSMB9, IFNAR1, VNN1, CEACAM5, SDC1, RAI14, GZMA, ELF3, TGFA, NXN, GPRC5A, ASS1, HS2ST1, TCL1A, TMEM158, APOC1, BPHL, LAMB3, CCL20,
BTG3, CD69, GALNT14, LIF, CDK14, FEZ1, GEM, SOD2, UXT, HMOX1, SRD5A1, CCR2, ZC3H12A, CD55, KLK11, JUP, RTP4, DIPK1A, TNFRSF12A, LBH, DCT, HLA-DQB2, AMIGO2, ZNF395, SHB,
CD14, CTNND1, EPHA2, RETREG1, CNPY3, LYPD3, PPP1R15A, NREP, WDR7, ADORA2B, CD79B, CXADR, SFN, MMP7, FXYD3, ARHGEF28, HSPB1, SPRR1B, DOCK4, HTRA1, IGLL1, TES, ISG20, COCH, SPINK5,
CTSD, KYNU, EDN1, KLK8, CEMIP, EXT1, NKX3-1, SCEL, TPSAB1, CST6, ACTN1, NSFL1C, FXYD5, KLK6, AIM2, HOXB2, IL7, FCMR, CALML5, RIT1, LTB, IDO1, AKR1C2, CYP4B1, LXN,
ITGA8, SINHCAF, FUT8, PIK3CA, GBP1, MUC5B, TNFAIP8, CCR5, ZNF394, CD44, CD79A, LITAF, JPT2, COL9A2, CLEC5A, FGG, TUBB6, RRAGC, VCAM1, SOX9, ALOX5, SYNE3, DCN, FGFR1, YRDC,
DPYD, CRK, ACP5, CXCL11, GNPTAB, PKP1, TNIP1, HSPA6, CLCA4, MUC4, BBOX1, MMP10, OPTN, CD58, MS4A1, MAFF, PHLDA2, TSPO, BLVRB, RGS2, CEACAM7, GABRP, COPS7A, MYRF, F2RL1,
CD3D, COL7A1, KLK7, GADD45A, ENC1, PTK2B, KRT81, CRTAC1, RBM3, SBNO2, TFPI2, ZBED2, DHRS3, PIEZO1, STAM, IL1RN, IL24, SPRR1A, SH3GLB1, CD200, CNIH4, KRT1, TRIB2, PCNA

Decreased expression (249):
SPRED2 LSM5 TCIM MSX1 SNAP25 CLU OLFM1 PTCH1 NUDT9 THBS4 VWF CFD EEF1A2 SPARCL1 REG3A SLC39A6 RRAGA EPCAM CST3 CDC20 ENPP2 GOLGA8A AGR2 JAM2 TENT5A
SELENOP ARHGAP29 CTNNA2 MGP NFATC3 TFF3 TSPAN13 AQP1 FABP1 CPT1A CPD ELAPOR1 PDZK1 LGALS1 ARID4A STXBP2 APOD IGF2BP3 MPPED2 FGFR3 GOLM1 CADPS2 CPE SFRP1 RGS5
COL15A1 DEFA5 TSPAN7 LRIG1 ATP1A2 PHLDA1 SPINK2 DACH1 MERTK ANKS1A LDB2 CARMIL1 LMO2 UGT2B28 TAC1 ERBB4 ACKR1 ABCB1 SYBU DKK1 PDK4 ZBTB18 GRIA2 FIS1 DIO2
TNNC1 RNF4 MYRIP PCSK1 MAP7 SACS AGTR1 CAPN6 SEMA6A CD99 LAMP5 TKTL1 SYT1 SYCP2 ENPEP FKBP5 AREG NFIB MTTP IGFBP5 FNBP1 PLIN2 FBXO11 FRY P4HB
MYBPC1 FGF13 PBX1 RASA4 NEFH NTRK2 OGN PRPF4 HYOU1 TBL1XR1 PCDH17 CD93 CDH5 THAP9-AS1 DHRS11 PCBP1 ACTB PRDX2 TMEM100 MEIS1 PCSK5 GREB1 TMT1A ETNPPL ADGRG2
LANCL1 EFHD1 NLGN4X GSTT2 MYL6B SGCG SOX17 ASRGL1 GPC3 PLP1 ACSL6 QDPR INSR XK HEPH DST ANPEP TSPAN5 SLC75A1 FXYD6 NDP IL17RB XPO7 SMARCA1 GAA
MYO5C ACKR3 RNPS1 CHGB F13A1 SEC61G FAM169A PNISR EFNB2 DNMT3B STOM TBX3 WDFY3 TACC3 CGA APLP2 SCGB2A2 SI RASSF2 APOC3 GSTA1 SERPINE2 EIF4B LPCAT1 IRX5
ABHD2 HMGB3 ACTA2 DEFA6 KRT20 CYP26B1 MTUS1 ENTREP1 PRKDC IGF1 KCNJ16 VEGFD APOB ZNF532 AFF1 SRSF1 HNRNPA2B1 PSAT1 ATP2A2 SCGB1D2 TESC MGLL ZC3H13 KCNAB1 MPO
ALDH1A2 TFF1 XIC CD36 COL14A1 CBX3 DCXR CYRIA TPBG CHN1 MYT1L CPVL PDGFD MYOM2 TMBIM6 ARL6IP1 CH25H JPT1 TBC1D16 FBLN5 SLC26A3 APOLD1 AVL9 STMN2 MYBL1
ZNF516 SOBP NPY1R TGFBR2 TFDP1 PON2 CDC42EP4 RPS26 CACNA1D PILRB PCCA AQP4 SLC2A10 SORBS1 EHHADH MAGED2 LGR5 CYP3A4 GAD1 TIMP1 KANK2 NAA40 ECPAS GSTM3

Gene list: CRTAM
cytotoxic and regulatory T cell molecule. The CRTAM gene is upregulated in CD4 (see MIM 186940)-positive and CD8 (see CD8A; MIM 186910)-positive T cells and encodes a type I transmembrane protein with V and C1-like Ig domains (Yeh et al., 2008 [PubMed 18329370]).[supplied by OMIM, Feb 2009] (NCBI Entrez Gene Database, 56253)
Link: https://ncbi.nlm.nih.gov/gene/56253
